Organism: Mus musculus
Source: Enrichr library SysMyo Muscle Gene Sets
Set type: genes differentially expressed in disease samples or models against controls
Resource: http://sys-myo.rhcloud.com/

Down-regulated or lower (241):
Ogdh Timm44 Atp5mf Ttc19 Lrg1 Rsad1 Acads Fmc1 Gfm1 Mrpl34 Ptges2 Mcee Abhd8 Mrpl10 Fuom Slc25a11 Mecr Acat1 Trmt2b Mtfp1 Ndufa9 Epdr1 Crhr2 Mrpl12 Supv3l1
Ndufaf5 Dnajc27 Hsdl2 Nudt7 Naprt Mtres1 Ndufv1 Uqcrc1 Tomm40l Phb1 Qrsl1 Msrb2 Etfdh Cds1 Gdpd1 Pcbd2 Pank1 Ggnbp1 Mrpl46 Fdx1 Dmac2 Tmem218 NCBP2-AS2 Paqr9 Ca2
Serhl Rtn4ip1 Slc60a1 Gas6 Glrx5 Ethe1 Sdhb Aifm2 Magix Ndufc2 Ndufaf3 Atp5f1b Iqsec2 Bckdha Mavs Mrpl39 Sod2 Ndufc1 Coq6 Cs Slc25a22 Thap4 Pdpr Cav1 Zfp750
Idh3a Mrpl14 Alkbh7 Kcng4 Dnajc28 Sirt3 Pyurf Slc25a39 Slc27a1 Sirt5 Mrpl37 Ivd Cox10 Idh3g Pdhx Vopp1 Mdh1 S100a1 Ppif Bola3 Ndufaf6 Oplah Gatd3a Acaa2 Cidea
P2ry1 Glud1 Nt5m Dnaja3 Tm6sf1 Mrpl16 Smpd1 Pdss1 Efcab6 Aspa Pon3 Mtch1 Abhd11 Fh1 Acot7 Glrx Prdx5 Il15 Coq9 Atp5f1d Ak3 Dele1 Tstd3 Ckmt2 Got1
Ndufb10 Acadl Ndufs6 Hibadh Fads6 Ak2 Mdh2 Ctsb Cox6b1 Ndufv2 Tmem53 Uqcrfs1 Dlst Lpgat1 Fitm2 Pgap4 Gm6419 Osbpl1a Macrod1 Mrm1 Dlat Adamtsl5 Vegfb Tle5 Slc16a1
Slc25a3 Slc41a1 Slc25a26 Ndufaf1 Atp5f1a Txn2 Mrps27 Sdhaf4 Acot13 Ciapin1 Ldhb Mcrip2 Dcakd Suclg1 Plbd1 Aco2 Samm50 Ndufs1 Plekhb2 Uqcc1 Mindy2 Pcca Cmc2 Pdha1 Esrra
Fndc5 BC048679 Hadha Fars2 Cox7a1 Endog Chchd10 Ndufa8 Coq5 Adck1 Cluh Kyat3 Cyp2u1 Mterf2 Phyh RP23-281H4.12 Fam162a Rcan2 Echs1 Akr1b10 Ndufa10 Prdx3 Oxld1 Mims1 Clybl
Mrpl45 Inppl1 Ndufv3 Ndufs8 Pccb Me3 Ndufs4 Atg10 Nudt8 Cox8b Plekha2 Mrpl15 Abcb9 Atad3a Cyc1 Alas1 Hadh Luzp1 Abcd1 Khdrbs3 Coxfa4 Rasl2-9 Acadvl Gstk1 Cbr4
Cyth1 Idnk Prdx6 Nceh1 Uqcrq Pdk2 Mb Esrrb Afg1l Ostm1 Ephx2 Micos10 Sdha Fgf1 Coq7 Atp5mc3

Set: MGS1174 Murine TA and EDL muscles calorie restricted diet PGC1a KO v control GSE34773
Study: GSE34773
